Gene set: CPC017 ASC 24H-fccp-10.0
Species: Homo sapiens
Database: Enrichr library LINCS L1000 Chem Pert
Set type: genes differentially expressed after treatment with a drug or compound
Resource: https://clue.io/

Up-regulated or higher (75):
- ERAP1 (endoplasmic reticulum aminopeptidase 1)
- CDC42EP1 (CDC42 effector protein 1)
- DOCK6 (dedicator of cytokinesis 6)
- DYRK2 (dual specificity tyrosine phosphorylation regulated kinase 2)
- PEG3 (paternally expressed 3)
- APEH (acylaminoacyl-peptide hydrolase)
- ATP5MJ (ATP synthase membrane subunit j)
- EPS8 (EGFR pathway substrate 8, signaling adaptor)
- CPD (carboxypeptidase D)
- TBC1D1 (TBC1 domain family member 1)
- UFM1 (ubiquitin fold modifier 1)
- C5 (complement C5)
- TNFAIP8 (TNF alpha induced protein 8)
- FAM234B (family with sequence similarity 234 member B)
- NPBWR2 (neuropeptides B and W receptor 2)
- PTPRF (protein tyrosine phosphatase receptor type F)
- APOOL (apolipoprotein O like)
- ANKRD12 (ankyrin repeat domain 12)
- ENTREP3 (endosomal transmembrane epsin interactor 3)
- SPDL1 (spindle apparatus coiled-coil protein 1)
- CASKIN2 (CASK interacting protein 2)
- CSN1S1 (casein alpha s1)
- BBLN (bublin coiled coil protein)
- KATNA1 (katanin catalytic subunit A1)
- CACNA1I (calcium voltage-gated channel subunit alpha1 I)
- CYP2R1 (cytochrome P450 family 2 subfamily R member 1)
- ANK1 (ankyrin 1)
- ATXN2L (ataxin 2 like)
- MINDY2 (MINDY lysine 48 deubiquitinase 2)
- GRIK1 (glutamate ionotropic receptor kainate type subunit 1)
- OPRPN (opiorphin prepropeptide)
- AMDHD2 (amidohydrolase domain containing 2)
- DYRK1B (dual specificity tyrosine phosphorylation regulated kinase 1B)
- KDM4A (lysine demethylase 4A)
- CTBS (chitobiase)
- AGR2 (anterior gradient 2, protein disulphide isomerase family member)
- NOSIP (nitric oxide synthase interacting protein)
- ALMS1 (ALMS1 centrosome and basal body associated protein)
- GRM4 (glutamate metabotropic receptor 4)
- GTF2E2 (general transcription factor IIE subunit 2)
- CXCL11 (C-X-C motif chemokine ligand 11)
- CSN2 (casein beta)
- DTX3 (deltex E3 ubiquitin ligase 3)
- SLC19A4P (solute carrier family 19 member 4, pseudogene)
- RARB (retinoic acid receptor beta)
- TANC2 (tetratricopeptide repeat, ankyrin repeat and coiled-coil containing 2)
- CDK10 (cyclin dependent kinase 10)
- H2BC8 (H2B clustered histone 8)
- KCNK15 (potassium two pore domain channel subfamily K member 15)
- ITGA8 (integrin subunit alpha 8)
- ECEL1 (endothelin converting enzyme like 1)
- CCND1 (cyclin D1)
- CD81 (CD81 molecule)
- BNC2 (basonuclin zinc finger protein 2)
- DTNA (dystrobrevin alpha)
- PMP22 (peripheral myelin protein 22)
- TSPAN3 (tetraspanin 3)
- IQSEC3 (IQ motif and Sec7 domain ArfGEF 3)
- CEP76 (centrosomal protein 76)
- CMKLR1 (chemerin chemokine-like receptor 1)
- EP300 (EP300 lysine acetyltransferase)
- ERLIN1 (ER lipid raft associated 1)
- ST3GAL6 (ST3 beta-galactoside alpha-2,3-sialyltransferase 6)
- TBX10 (T-box transcription factor 10)
- NSUN6 (NOP2/Sun RNA methyltransferase 6)
- PLIN3 (perilipin 3)
- TALDO1 (transaldolase 1)
- WASHC3 (WASH complex subunit 3)
- EPHA3 (EPH receptor A3)
- BZW1 (basic leucine zipper and W2 domains 1)
- DBH (dopamine beta-hydroxylase)
- DPF2 (double PHD fingers 2)
- CA14 (carbonic anhydrase 14)
- ASS1 (argininosuccinate synthase 1)
- BID (BH3 interacting domain death agonist)

Down-regulated or lower (61):
CAPRIN2, FBXL12, BAD, MACF1, CCT8L2, ATP6V0C, NR1H2, EGFR, ART3, AMACR, CCDC33, CSPG4, ACO2, IGFBP1, BRCA2, BHLHE40, ALPL, XPNPEP2, H3C11, ASMT, ARHGAP35, FGFR3, OXCT1, RASGRF1, CDC5L,
ADAP1, BABAM2, CYLC1, CCDC40, PDIA5, ODR4, CIB2, RPL39L, NALF2, GFAP, HSP90AA1, CCL17, CPNE6, ICAM3, CRK, BTNL2, NRCAM, FGF14, EFCAB14, DCAF8, CDV3, TM4SF1, HDC, NTRK2, EPS15L1,
TIMM17B, IFRD2, KEAP1, TCF12, CD40, ACKR4, PREPL, PAK4, DHX9, PLP2, TMEM97
